# BRD-A18328003_GDC-0980_MCF10A_3_h_1.11_um

Organism: Homo sapiens
Source: Harmonizome dataset LINCS L1000 CMAP Signatures of Differentially Expressed Genes for Small Molecules
Set type: small molecule perturbation
Association: gene-small molecule associations by differential expression of gene following small molecule perturbation
Measurement: gene expression by L1000 assay

Increased expression (95):
GNAI1, ID2, PAPSS2, F2RL1, TSC22D3, SLC38A2, SKAP2, RPS4Y1, TGFBR3, DUSP1, SOX4, ARID5B, CD55, HBP1, ASS1, CCNG2, SYNE2, MME, PDGFRA, HERPUD1, CLEC2B, PDGFC, PCK1, IFITM1, TNFSF10,
PPARG, IRS2, HECA, FABP4, SPP1, FGFR3, CD47, GNAS, DEPP1, TACC2, CBLB, UBXN7, LXN, ATM, ZIC1, TUBA1A, NR3C1, BCL6, EIF2S3, FHL1, RB1CC1, MTSS1, PPL, THBS2, SLC1A4,
YBX3, PTGIS, NMU, AKR1C3, CCL2, KLF2, NEAT1, NFIL3, VCAN, EFEMP1, FOXN3, ITGAM, TFPI, KIF14, PTK2, PER1, GULP1, BNIP3L, TBC1D15, CHIC2, EPN2, PDCD4, PCLAF, EPS8, PNRC1,
ADGRG1, SH3BGRL, DEPTOR, SPTBN1, FBLN1, FOLR1, TMT1A, DPYSL2, TXNIP, ALCAM, FN1, 1060P11.3, VAV3, SEMA3C, STOM, ATP9A, KLHL24, SRPX, CXCR4, ADH1B

Decreased expression (78):
- MMP9 (matrix metallopeptidase 9)
- ACTC1 (actin alpha cardiac muscle 1)
- VEGFA (vascular endothelial growth factor A)
- FRZB (frizzled related protein)
- DACH1 (dachshund family transcription factor 1)
- CPB1 (carboxypeptidase B1)
- ADM (adrenomedullin)
- PPP1R3C (protein phosphatase 1 regulatory subunit 3C)
- F3 (coagulation factor III, tissue factor)
- CDC25A (cell division cycle 25A)
- APOA2 (apolipoprotein A2)
- KRT14 (keratin 14)
- LEF1 (lymphoid enhancer binding factor 1)
- THY1 (Thy-1 cell surface antigen)
- IL1B (interleukin 1 beta)
- SLPI (secretory leukocyte peptidase inhibitor)
- PTHLH (parathyroid hormone like hormone)
- SFN (stratifin)
- PHLDA1 (pleckstrin homology like domain family A member 1)
- MARCKS (myristoylated alanine rich protein kinase C substrate)
- GLIPR1 (GLI pathogenesis related 1)
- CXCL9 (C-X-C motif chemokine ligand 9)
- GRWD1 (glutamate rich WD repeat containing 1)
- SDC4 (syndecan 4)
- SLC6A14 (solute carrier family 6 member 14)
- ESR1 (estrogen receptor 1)
- RRS1 (regulator of ribosome synthesis 1)
- CDH2 (cadherin 2)
- HSPA1A (heat shock protein family A (Hsp70) member 1A)
- CCL20 (C-C motif chemokine ligand 20)
- SERPINB2 (serpin family B member 2)
- KRT17 (keratin 17)
- CAMK2N1 (calcium/calmodulin dependent protein kinase II inhibitor 1)
- CRABP2 (cellular retinoic acid binding protein 2)
- MAFB (MAF bZIP transcription factor B)
- PNO1 (partner of NOB1 homolog)
- TF (transferrin)
- TMEM158 (transmembrane protein 158)
- ZBED2 (zinc finger BED-type containing 2)
- KRT19 (keratin 19)
- PODXL (podocalyxin like)
- NGRN (neugrin, neurite outgrowth associated)
- PI3 (peptidase inhibitor 3)
- CXCL11 (C-X-C motif chemokine ligand 11)
- FOSL1 (FOS like 1, AP-1 transcription factor subunit)
- KCTD12 (potassium channel tetramerization domain containing 12)
- EGR2 (early growth response 2)
- G0S2 (G0/G1 switch 2)
- RPIA (ribose 5-phosphate isomerase A)
- LCN2 (lipocalin 2)
- ID1 (inhibitor of DNA binding 1)
- SNX11 (sorting nexin 11)
- CCND1 (cyclin D1)
- ZDHHC6 (zDHHC palmitoyltransferase 6)
- GBP1 (guanylate binding protein 1)
- TNC (tenascin C)
- SERPINA1 (serpin family A member 1)
- MAT2A (methionine adenosyltransferase 2A)
- TFF1 (trefoil factor 1)
- CXCL2 (C-X-C motif chemokine ligand 2)
- ODC1 (ornithine decarboxylase 1)
- CXCL3 (C-X-C motif chemokine ligand 3)
- SRSF7 (serine and arginine rich splicing factor 7)
- IL1RN (interleukin 1 receptor antagonist)
- CXCL13 (C-X-C motif chemokine ligand 13)
- CXCL10 (C-X-C motif chemokine ligand 10)
- S100P (S100 calcium binding protein P)
- HBEGF (heparin binding EGF like growth factor)
- S100A2 (S100 calcium binding protein A2)
- RGS5 (regulator of G protein signaling 5)
- CD24 (CD24 molecule)
- BHLHE40 (basic helix-loop-helix family member e40)
- SERPINA5 (serpin family A member 5)
- KRT5 (keratin 5)
- TAGLN (transgelin)
- KRT6B (keratin 6B)
- SATB1 (SATB homeobox 1)
- NXT1 (nuclear transport factor 2 like export factor 1)
